ubiquinol 9962735 mouse GSE15129 sample 3455
Mus musculus, Enrichr library Drug Perturbations from GEO

Study: GSE15129
Set type: genes differentially expressed after treatment with a drug or compound
Resource: http://www.ncbi.nlm.nih.gov/geo/

Up-regulated or higher (331):
1200015M12Rik, 1200016E24RIK, 3930401B19Rik, Ablim1, Abra, Acaa2, Acacb, Acadl, Acads, Acadvl, Aco2, Acta1, Acta2, Actn2, Adprhl1, Ahsa2, Ak1, Alas2, Aldoa, Anapc13, Ankrd1, Ankrd23, Ap2m1, Aplp2, Aqp1,
Arhgdia, Arhgef12, Arl6ip5, Atp5f1b, Atp5mk, Atp6v0c, Bag3, Bckdha, Bgn, Bltp2, C1qtnf9, Calr, Capns1, Ccn2, Cd9, Cebpb, Chchd2, Cited2, Ckm, Clic4, Clic5, Clu, Cmya5, Col4a1, Col4a2,
Cox17, Cox4i1, Cox6a2, Cox7a1, Cpt1b, Csde1, Ctbp1, Ctdsp1, Ctla2a, Ctsd, Dag1, Dctn2, Decr1, Des, Dmpk, Dnajb4, Doc2g, Dsp, Dync1h1, Dync1li1, E430024C06RIK, Eci1, Eef1a2, Eef2, Egln1,
Ehd4, Eif4a2, Eif4g1, Eno1b, Eno3, Epas1, Ephx2, Erdr1x, Ero1a, Erp29, Fam174b, Fastk, Fbxo32, Fhl2, Fkbp8, Flnc, Fndc5, Fsd2, Ftl1, Ftl2-ps, Fxyd1, Gabarapl1, Glul, Gm11702, Gm16374,
GM19558, Gm3150, Gm5805, Gna11, Gng5, Golga2, Gpam, Gpc1, Gpi1, Gpihbp1, Gpx3, Gpx4, Gsk3a, Gsn, Gstp1, Hadha, Hbb-b1, Hbb-b2, Hbegf, Herpud1, Higd2a, Hk2, Hrc, Hsp90aa1, Hsp90ab1,
Hsp90b1, Hspa1a, Hspa1b, Hspa5, Hspa8, Hspb1, Hspb6, Hspb7, Hspb8, Hspd1, Hsph1, Id1, Idh2, Ifngr1, Igkv6-23, Inpp5a, Iscu, Jph2, Kcng2, Kdr, Klf15, Lamb2, Lamp1, Larp4b, Ldb3,
Ldha, Ldhb, Lgals1, Lims2, Lmod2, LOC100044627, LOC100504120, Lonp1, Lpl, Ltbp4, Ly6a, Ly6c1, Lynx1, Lyz1, Lyz2, Macrod1, Mapkapk2, Mcf2l, Mdh2, Mfge8, Mfn2, Mgp, Mknk2, Msrb1, Mt1,
Mt2, Mybpc3, Myh6, Myh7, Myl3, Myo18a, Myom1, Myom2, Mypn, Myzap, Nceh1, Nckap1, Ndrg2, Ndufa10, Ndufa11, Ndufa3, Ndufa5, Ndufa6, Ndufa8, Ndufb2, Ndufb7, Ndufb8, Ndufs2, Ndufs3, Ndufv1,
Ndufv3, Neat1, Nexn, Nfe2l1, Nfil3, Nnt, Nppa, Nppb, Nrap, Nuak1, Obscn, Ogdh, Id3, Otud1, P4ha1, P4ha2, P4hb, Pabpc4, Pam, Parm1, Pcbp2, Pdia6, Pdk2, Pdk4, Pfdn6,
Pfkm, Pgam2, Pkm, Plaat3, Plin3, Plin4, Pnpla2, Rbp7, Popdc2, Ppargc1a, Prdx5, Prnp, Prpf8, Psmb7, Psmc4, Psmc5, Psmd3, Ptges3, Ptp4a3, Pxmp2, Pmp22, Tns1, Pygb, Pygm, R3hdm2, Rab1b,
Ramp2, Rasl11b, Rbm38, Rcan1, Resf1, Retreg1, Rhob, Rhobtb1, Rpl17-ps9, Rpl23, Rpl28, Rplp0, Rplp2, Rps11, Rps17, Rps18-ps6, Rps27rt, S100a1, Saraf, Scand1, Sdhb, Serpinh1, Sh3glb1, Sirt2, Slc25a34,
Slc38a2, Slc43a3, Slc6a8, Smtn, Smyd2, Snrk, Snx17, Sorbs1, Sorbs2, Xdh, Sox18, Sparc, Sptan1, Sptbn1, Sqstm1, Ssh2, Suclg1, Sult1a1, Svil, Synpo2l, Tacc2, Tead1, Tgm2, Timp3, Timp4,
Tinagl1, Tle5, Tmbim6, Tmem147, Tmem160, Tmem205, Tmem259, Tmsb4x, Tnfrsf12a, Tnnt2, Tomm6, Tpi1, Tprg1l, Tpt1, Trp53inp2, Tsc22d1, Ttn, Tuba1b, Tuba4a, Tuba8, Txnip, Ubc, Uba52, Unc45b, Uqcr11,
Uqcrc1, Vcp, Xirp1, Ybx1, Zbtb16

Down-regulated or lower (269):
Rsrp1, Tmod1, Nudt7, Atp5mc2, Hmgn2-ps1, Mrpl14, Mela, Cryab, Rbbp7, Mrpl42, Eif5a, Klf2, Mrps34, Cyb5a, Ndufb6, Rpl34, Oaz1, Jtb, Tmx2, Map1lc3b, Rpl18a, Sord, Rps2, Rpl27a, Cox7a2,
Rps3a1, Cnbp, Sod2, Rpl13a, Cd36, Iigp1, Hopx, Ndufc2, Col3a1, Tcap, Pcna, Chchd10, Prdx3, Rap1a, Plekhb2, Pacsin2, Ift81, Hspe1, Ube2d3, Ndufa9, Gm2710, Atp5mc3, Hadhb, Lamtor3, Cycs,
Rps7, Tmem70, Atp5f1c, Alas1, Ndufs8, Myot, Rpl4, Nr4a1, Dynlrb1, Phyh, Pigp, Eif4a1, Echs1, Timm23, Ginm1, Srp54a, Malat1, Mpc1, Dnajb1, Rab5a, Sar1b, Nap1l4, Polr2k, Cep20, LOC630855,
Lum, Ptgds, Abhd11, Atp5pf, Mid1ip1, Sugt1, Ano10, Cox6b1, Skp1, Slc25a11, Jun, Prxl2b, Cavin2, Rpl32, Oaz1-ps, Kpna2, Gatd3a, Rps23, Psmd6, Bdh1, Pebp1, Rpl10a, Actb, Idh3g, Pdhb,
AW549877, Apobec2, Cdc42, Smpx, Slc25a3, Rp9, Psma4, Cox19, Pdha1, Gm12508, Rps15a, Gm4076, Rplp1, Sdhd, Tcp11l2, Rpl17-ps10, Mdh1, Mlf1, Stmp1, Dbp, Ptma, Rpl35, Ndufs1, Got1, Uqcrfs1,
Fbxo8, Immp1l, Srsf5, Ubb-ps, Myl12a, Dhx15, Tuba1a, Uqcrc2, Gm6788, Ghitm, Tnni3, Ndufv2, Nudt4, Cish, Aldh6a1, Sumo2, Mcl1, Paics, Rpl26, Mtfp1, Fhod3, Ndufb11, LOC100048552, Lclat1, Pln,
Ctsl, Tomm20, Yipf7, LOC100503721, Morf4l1-ps1, Ranbp1, Snrpe, Mb, Ehbp1, Atp5pd, Selenop, Ss18l2, Fabp3, Spryd7, Gstm1, Mmadhc, RAB1, Ndufa12, Morf4l1, Tmsb10, Trmt5, Polr2g, Timm17a, Ryr2, Pfn2,
Actg1, Dusp1, Ttll1, Dld, Prdx1, Myl2, Myoz2, Abcc9, Cpeb3, Ank, Asb11, Fhl1, Rpl3, Gm9790, Psmb3, Eif1, LOC100503055, Gm10268, Bhlhe40, Cyc1, Agtr1a, BC094435, Ndufa13, Pgk1, Acadm,
Pkig, Klf4, Tmem126a, Trim63, Ogn, Tgtp1, Rpl14, Rpl24, Rpl31-ps12, Isca1, Eef1a1, Rps4x, Nsfl1c, Ghr, Rpl7, Tfpi, Tfb2m, Hnrnpk, Rpl39-ps1, Rpl7a, B2m, Calm2, Rpl37rt, Ppil1, Psma2,
Bnip3, Cox6a1, Mef2a, Idh3a, Crip2, Actc1, Gapdh, Cox8b, Akap12, Fth1, Wnk1, Ackr3, Uqcc6, Pink1, Lrrc39, Serinc1, Cox5a, Mrpl39, Ppp1r3c, Romo1, Mff, Rpl23a, Rpl12, S100a6, Fitm1,
Asb15, Fbxw7, Itm2b, Rps29, Pin1, Iqschfp, Rpl37a, Gm8225, Esd, Psenen, Bcap29, Corin, Vti1b, Mgst3, Gja1, Gstm5, Fgl2, Gm10335, Snx2
